Organism: Homo sapiens
Source: Enrichr library LINCS L1000 Chem Pert
Set type: genes differentially expressed after treatment with a drug or compound
Resource: https://clue.io/

Up-regulated or higher (45):
- TFAP2A (transcription factor AP-2 alpha)
- ARHGAP19 (Rho GTPase activating protein 19)
- SPAG7 (sperm associated antigen 7)
- DNTTIP2 (deoxynucleotidyltransferase terminal interacting protein 2)
- ZNHIT3 (zinc finger HIT-type containing 3)
- ADCYAP1 (adenylate cyclase activating polypeptide 1)
- ARHGDIA (Rho GDP dissociation inhibitor alpha)
- NRF1 (nuclear respiratory factor 1)
- CCDC40 (coiled-coil domain 40 molecular ruler complex subunit)
- EHD1 (EH domain containing 1)
- DCP1A (decapping mRNA 1A)
- ADH5 (alcohol dehydrogenase 5 (class III), chi polypeptide)
- ARHGAP22 (Rho GTPase activating protein 22)
- ZNF787 (zinc finger protein 787)
- BMP3 (bone morphogenetic protein 3)
- POU4F2 (POU class 4 homeobox 2)
- GAPDH (glyceraldehyde-3-phosphate dehydrogenase)
- EPHA3 (EPH receptor A3)
- TMCC1 (transmembrane and coiled-coil domain family 1)
- GET1 (guided entry of tail-anchored proteins factor 1)
- FN1 (fibronectin 1)
- ZNHIT6 (zinc finger HIT-type containing 6)
- CD28 (CD28 molecule)
- ZNF79 (zinc finger protein 79)
- HLA-DRA (major histocompatibility complex, class II, DR alpha)
- ABHD2 (abhydrolase domain containing 2, acylglycerol lipase)
- RMC1 (regulator of MON1-CCZ1)
- DOK4 (docking protein 4)
- ZNHIT2 (zinc finger HIT-type containing 2)
- FAM13B (family with sequence similarity 13 member B)
- GADD45B (growth arrest and DNA damage inducible beta)
- LEPR (leptin receptor)
- CFH (complement factor H)
- BCL10 (BCL10 immune signaling adaptor)
- ELK4 (ETS transcription factor ELK4)
- EIF1AX (eukaryotic translation initiation factor 1A X-linked)
- BCKDK (branched chain keto acid dehydrogenase kinase)
- ZNF783 (zinc finger protein 783)
- CALD1 (caldesmon 1)
- KRIT1 (KRIT1 ankyrin repeat containing)
- AGL (amylo-alpha-1,6-glucosidase and 4-alpha-glucanotransferase)
- ANKRD49 (ankyrin repeat domain 49)
- DPM2 (dolichyl-phosphate mannosyltransferase subunit 2, regulatory)
- CCDC33 (coiled-coil domain containing 33)
- DNAH6 (dynein axonemal heavy chain 6)

Down-regulated or lower (37):
- ARHGAP25 (Rho GTPase activating protein 25)
- ARHGAP28 (Rho GTPase activating protein 28)
- ARID3B (AT-rich interaction domain 3B)
- ARIH1 (ariadne RBR E3 ubiquitin protein ligase 1)
- ATXN2L (ataxin 2 like)
- BCLAF1 (BCL2 associated transcription factor 1)
- BRD4 (bromodomain containing 4)
- C2CD5 (C2 calcium dependent domain containing 5)
- C5 (complement C5)
- CCL18 (C-C motif chemokine ligand 18)
- CD7 (CD7 molecule)
- CERS4 (ceramide synthase 4)
- COPS8 (COP9 signalosome subunit 8)
- COQ8A (coenzyme Q8A)
- CPN2 (carboxypeptidase N subunit 2)
- CUL5 (cullin 5)
- CYP51A1 (cytochrome P450 family 51 subfamily A member 1)
- DDR2 (discoidin domain receptor tyrosine kinase 2)
- ELAVL4 (ELAV like RNA binding protein 4)
- FRZB (frizzled related protein)
- GRK6 (G protein-coupled receptor kinase 6)
- HNRNPH2 (heterogeneous nuclear ribonucleoprotein H2)
- IL21R (interleukin 21 receptor)
- JMJD7 (jumonji domain containing 7)
- LYRM1 (LYR motif containing 1)
- MCUR1 (mitochondrial calcium uniporter regulator 1)
- MYCBP2 (MYC binding protein 2)
- NFATC4 (nuclear factor of activated T cells 4)
- POLD4 (DNA polymerase delta 4, accessory subunit)
- PPP2R5D (protein phosphatase 2 regulatory subunit B'delta)
- PRKCI (protein kinase C iota)
- PSMB10 (proteasome 20S subunit beta 10)
- PTPN1 (protein tyrosine phosphatase non-receptor type 1)
- PTPN21 (protein tyrosine phosphatase non-receptor type 21)
- SHB (SH2 domain containing adaptor protein B)
- TMED10 (transmembrane p24 trafficking protein 10)
- TSKU (tsukushi, small leucine rich proteoglycan)

Set: CPC006 HA1E 24H-sb 216763-10.0
